Organism: Homo sapiens
Source: Enrichr library LINCS L1000 Chem Pert Consensus Sigs
Set type: genes differentially expressed after treatment with a drug or compound
Resource: https://maayanlab.cloud/sigcom-lincs/#/Download

Up-regulated or higher (247):
ADIRF, PPOX, NONO, TRPC1, SEMA4C, PLIN2, SLC22A4, TRAM1, FABP5, RHOBTB3, LOX, DIO2, PSMB10, CYFIP1, ALCAM, MT2A, SEC31A, SLC30A1, GYG1, ENO1, TENT5A, LAMC1, SLIRP, COL18A1, SYNGR3,
TSPAN5, NFIC, GLUL, TUBB2B, CALML3, LPAR1, IL6R, SDC2, NUP85, CEMIP2, MSN, LEPR, RCAN2, RGS5, PF4, MT1E, KRT13, SPAG16, CCNG1, ANG, ATP5PD, AQP1, BHLHE41, NID2, TCFL5,
CERS2, AHR, HBB, SEC24A, TNS3, S100A7, PAPOLG, NRN1, TXNDC9, ADAM28, FKBP11, TCF4, CPPED1, CD200, ADM, FTO, IFITM2, ITIH5, RPS4Y1, BACE2, POLR2I, SHMT2, TNFAIP6, BCL6, TOR1AIP1,
HBD, STAR, SLCO4C1, PXDC1, SPRR3, IFITM1, TRIM22, TGFBR3, FOXN3, DIRAS3, AGT, FCER1A, TM4SF1, SCG2, MYCL, MAB21L1, GNG11, GPR161, ACVR1, ANXA1, DLK1, CAMLG, QDPR, TF, STEAP3,
PLOD2, KLF9, GBP2, KRT5, SERPINB3, GATM, SEC23A, RNF167, PRDX4, PABPC4, MT1HL1, ANXA5, IFITM3, ARMCX3, AP3S1, CDH2, GGH, ID4, DPP4, TMEM47, GSTA1, MTA1, SLC38A2, PCK1, COBLL1,
PRKCD, CPVL, RPL36, ZBTB38, CAST, EREG, PCBP1, MAPK13, BBX, TATDN2, TTR, ABCA6, DHCR24, TNFSF10, BAG2, PHACTR2, MX2, ARID5B, CDH6, CREB3L2, SERPINA6, SLC35G2, AKAP12, SEMA6A, DFFB,
APOA2, RBM34, VAT1, SCGB2A1, PPBP, ANPEP, AKR1B1, TFPI, PJA2, SERPINI1, SH3BP4, RASA1, PSCA, ELL2, PDGFRL, HMGA1, ENTPD3, LRRC17, LASP1, MARCKSL1, CYB5A, PPP1R3C, OXA1L, FKBP1B, NFKBIB,
RCN1, PIP, UBQLN2, ALDH1L1, DHRS2, PRKCH, LEPROT, COL11A1, SRM, AQP3, AK4, RFNG, PKM, IFI16, EFCAB14, TUBB2A, CFB, PPP1R15A, GAD1, PKP2, NID1, HMGB3, KRAS, CHL1, WNT5A,
DDT, DMD, MRPL40, S100A10, SAMHD1, UCHL1, ADH1C, PSMD4, BCAT1, DPYSL3, CXCL14, UXT, ALDH1A1, SPATS2L, GTPBP8, SNX10, POGLUT2, DNAJC6, MT1H, FASN, PITX1, PDGFD, HLF, GCH1, SST,
STATH, HS3ST1, ATP8B1, VOPP1, MEIS1, COPA, CLU, PEA15, JPT1, PRDX6, RBP1, APOA1, ALPL, NFKB2, S100A2, GBA3, XBP1, IFRD2, COQ8A, MMD, OXTR, CDC14B

Down-regulated or lower (245):
SFRP1, ANXA3, ABL1, LTBP3, PTPN13, NPY, CD44, FERMT1, ITGA4, C7, CDH1, CLDN4, ZDHHC6, MICALL2, TMEM106C, TSPAN6, CCP110, ASS1, PTGDS, FNBP1, SLC39A4, GSTP1, MARCO, CEACAM6, ITGAE,
AZGP1, PYCARD, AOC1, NBL1, IDH3B, HOXB13, PRAME, TST, SUPV3L1, HSPB8, CDK1, SYNM, NDC80, TECR, NXN, SMAD7, RRM2, SNRPB, STUB1, DMXL2, CFTR, SEMA3C, CEACAM5, SHC1, POSTN,
GALNT12, NME3, ALDH1A2, ADGRE5, GATA6, RAD23B, PENK, TMEM100, GALC, PDZK1IP1, TARP, CHAC1, ISLR, CCN1, P2RX5, FXYD3, PALLD, ETV1, EGR2, BTBD3, MIPEP, MYB, PNMA8A, MMP7, INAVA,
NAV3, SLC12A2, SERPINB5, COX7A1, PCNA, DLX2, SULF1, POU2AF1, C1QA, MKKS, CD69, ROGDI, PKP1, RAMP1, LCK, NUP58, ABCG1, LIMCH1, TIGAR, TSPAN8, UBE2I, SNAP25, MALL, CKS2, KLK2,
JCHAIN, OSBPL1A, SLC24A3, PTPRO, TPO, CXCL13, BMP2, ALOX5AP, DEPTOR, TSPAN13, ESRP2, AGR2, CCL21, ICAM2, BTG2, MMP12, CCL2, ZNF185, MACF1, APOLD1, TPSB2, MSLN, MYO5C, RNH1, CHMP4A,
GPRC5A, NCAPD2, LDHB, CD52, SCRG1, PPA2, CD79A, PARM1, CCL20, DCT, KLK10, CLEC11A, MOXD1, GHR, SMC1A, GOLM1, TRAPPC6A, CIAO3, COPS7A, BCAP31, TPSAB1, CCL19, GLA, ACO2, ATP10B,
GDE1, PYGB, BCL2A1, LUM, ABCA12, MRPS16, TRAPPC4, AKR1C3, RAD51C, RPL10, DES, CKAP2, E2F2, HEBP1, ITGA6, FA2H, PCLAF, AEBP1, OLFM4, EPHA3, VAMP8, FBXO11, CHRDL1, BAD, VPREB3,
AMIGO2, FEN1, ITGAM, ANOS1, SFTPD, NLRP2, CENPU, QPCT, CTNND1, CDKN2C, RHOF, NDNF, CDH17, UBE2S, EXOSC4, TFF3, POMZP3, HMGB2, CTBP2, MLPH, RUBCNL, DLD, ZMYM2, KLK5, S100P,
HEPH, ODC1, SAMSN1, AK1, CXCL8, SNRNP25, KLHDC2, POLR3K, SLIT2, VPS28, TYMS, CCNB1, ENOPH1, TGM2, STK17A, EPB41L4B, CXCL1, KLK6, DNAJC9, LMO3, MRPL16, FBP1, ARHGDIB, CEACAM7, RAB27A,
HSD17B6, GEM, CD79B, C1S, TMX2, TGFA, ATP6V0D1, SYNGR2, RELB, SPINT2, GALNT3, NFATC3, PRSS3, MGP, CD38, PFKM, GADD45B, TNFSF9, C1QB, IRS2

Set: GGTI-298
